LJP007 HCC515 24H-INK-128-0.37
Homo sapiens, Enrichr library LINCS L1000 Chem Pert

Set type: genes differentially expressed after treatment with a drug or compound
Resource: https://clue.io/

Up-regulated or higher (89):
- NCOR2 (nuclear receptor corepressor 2)
- KLHL24 (kelch like family member 24)
- HMOX1 (heme oxygenase 1)
- AGR2 (anterior gradient 2, protein disulphide isomerase family member)
- GPX3 (glutathione peroxidase 3)
- TSC22D3 (TSC22 domain family member 3)
- RGCC (regulator of cell cycle)
- CIRBP (cold inducible RNA binding protein)
- PAN2 (poly(A) specific ribonuclease subunit PAN2)
- EIF1AY (eukaryotic translation initiation factor 1A Y-linked)
- TSPAN4 (tetraspanin 4)
- BEX4 (brain expressed X-linked 4)
- NEAT1 (nuclear paraspeckle assembly transcript 1)
- SLC11A2 (solute carrier family 11 member 2)
- SQSTM1 (sequestosome 1)
- MAGEA3 (MAGE family member A3)
- IGFBP2 (insulin like growth factor binding protein 2)
- AOPEP (aminopeptidase O (putative))
- VAT1 (vesicle amine transport 1)
- PGGHG (protein-glucosylgalactosylhydroxylysine glucosidase)
- CDIPT (CDP-diacylglycerol--inositol 3-phosphatidyltransferase)
- TMSB15A (thymosin beta 15A)
- DYNLRB1 (dynein light chain roadblock-type 1)
- ALDH1A1 (aldehyde dehydrogenase 1 family member A1)
- H2BC5 (H2B clustered histone 5)
- SQOR (sulfide quinone oxidoreductase)
- TFPI (tissue factor pathway inhibitor)
- CCL18 (C-C motif chemokine ligand 18)
- MTA1 (metastasis associated 1)
- CTDSP2 (CTD small phosphatase 2)
- GRN (granulin precursor)
- WDTC1 (WD and tetratricopeptide repeats 1)
- WBP2 (WW domain binding protein 2)
- NEU1 (neuraminidase 1)
- PBXIP1 (PBX homeobox interacting protein 1)
- PDK4 (pyruvate dehydrogenase kinase 4)
- EIF4B (eukaryotic translation initiation factor 4B)
- ARHGEF3 (Rho guanine nucleotide exchange factor 3)
- RPS4Y1 (ribosomal protein S4 Y-linked 1)
- CST1 (cystatin SN)
- ORAI3 (ORAI calcium release-activated calcium modulator 3)
- DUSP6 (dual specificity phosphatase 6)
- TCEAL4 (transcription elongation factor A like 4)
- SAT1 (spermidine/spermine N1-acetyltransferase 1)
- FOXN3 (forkhead box N3)
- CTSD (cathepsin D)
- BEX1 (brain expressed X-linked 1)
- MUC5B (mucin 5B, oligomeric mucus/gel-forming)
- ALDH2 (aldehyde dehydrogenase 2 family member)
- MAFF (MAF bZIP transcription factor F)
- ATP5MC2 (ATP synthase membrane subunit c locus 2)
- H1-0 (H1.0 linker histone)
- PALLD (palladin, cytoskeletal associated protein)
- IRS2 (insulin receptor substrate 2)
- RAB13 (RAB13, member RAS oncogene family)
- ALDH3B1 (aldehyde dehydrogenase 3 family member B1)
- AHR (aryl hydrocarbon receptor)
- LAMP2 (lysosome associated membrane protein 2)
- TNNT1 (troponin T1, slow skeletal type)
- PECAM1 (platelet and endothelial cell adhesion molecule 1)
- ITGB5 (integrin subunit beta 5)
- TNS3 (tensin 3)
- H2AC6 (H2A clustered histone 6)
- CA12 (carbonic anhydrase 12)
- GAB2 (GRB2 associated binding protein 2)
- SNHG32 (small nucleolar RNA host gene 32)
- KYNU (kynureninase)
- NUPR1 (nuclear protein 1, transcriptional regulator)
- SHC1 (SHC adaptor protein 1)
- NPC1 (NPC intracellular cholesterol transporter 1)
- TNFAIP2 (TNF alpha induced protein 2)
- PLD3 (phospholipase D family member 3)
- PFDN5 (prefoldin subunit 5)
- SGCB (sarcoglycan beta)
- CDK19 (cyclin dependent kinase 19)
- LTA4H (leukotriene A4 hydrolase)
- NPC2 (NPC intracellular cholesterol transporter 2)
- GPNMB (glycoprotein nmb)
- POLR1D (RNA polymerase I and III subunit D)
- PDLIM5 (PDZ and LIM domain 5)
- SRC (SRC proto-oncogene, non-receptor tyrosine kinase)
- SELENOP (selenoprotein P)
- HLA-E (major histocompatibility complex, class I, E)
- VWF (von Willebrand factor)
- IGBP1 (immunoglobulin binding protein 1)
- LZTFL1 (leucine zipper transcription factor like 1)
- CTSA (cathepsin A)
- GM2A (ganglioside GM2 activator)
- TPP1 (tripeptidyl peptidase 1)

Down-regulated or lower (78):
- ADAMTS1 (ADAM metallopeptidase with thrombospondin type 1 motif 1)
- ALB (albumin)
- ARL4C (ARF like GTPase 4C)
- ATAD2 (ATPase family AAA domain containing 2)
- ATF3 (activating transcription factor 3)
- ATP1B1 (ATPase Na+/K+ transporting subunit beta 1)
- BTG2 (BTG anti-proliferation factor 2)
- CCDC86 (coiled-coil domain containing 86)
- CCL2 (C-C motif chemokine ligand 2)
- CDC25A (cell division cycle 25A)
- CDC42 (cell division cycle 42)
- CDC45 (cell division cycle 45)
- CDC6 (cell division cycle 6)
- CDK2 (cyclin dependent kinase 2)
- CENPU (centromere protein U)
- COL3A1 (collagen type III alpha 1 chain)
- CXCL14 (C-X-C motif chemokine ligand 14)
- CXCL8 (C-X-C motif chemokine ligand 8)
- DEGS1 (delta 4-desaturase, sphingolipid 1)
- DHFR (dihydrofolate reductase)
- DSCC1 (DNA replication and sister chromatid cohesion 1)
- DTL (denticleless E3 ubiquitin protein ligase adapter)
- EFEMP1 (EGF-like fibulin extracellular matrix protein 1)
- EIF1AX (eukaryotic translation initiation factor 1A X-linked)
- EIF5 (eukaryotic translation initiation factor 5)
- EPB41L4B (erythrocyte membrane protein band 4.1 like 4B)
- FABP5 (fatty acid binding protein 5)
- FABP7 (fatty acid binding protein 7)
- FEN1 (flap structure-specific endonuclease 1)
- FEZ1 (fasciculation and elongation protein zeta 1)
- GINS1 (GINS complex subunit 1)
- GINS2 (GINS complex subunit 2)
- GPM6B (glycoprotein M6B)
- HELLS (helicase, lymphoid specific)
- ICMT (isoprenylcysteine carboxyl methyltransferase)
- IGFBP3 (insulin like growth factor binding protein 3)
- IGHM (immunoglobulin heavy constant mu)
- IL32 (interleukin 32)
- INSIG1 (insulin induced gene 1)
- JCHAIN (joining chain of multimeric IgA and IgM)
- KCTD12 (potassium channel tetramerization domain containing 12)
- LTF (lactotransferrin)
- MAPK10 (mitogen-activated protein kinase 10)
- MCM10 (minichromosome maintenance 10 replication initiation factor)
- MCM6 (minichromosome maintenance complex component 6)
- ME2 (malic enzyme 2)
- MELK (maternal embryonic leucine zipper kinase)
- MYCBP (MYC binding protein)
- NES (nestin)
- NVL (nuclear VCP like)
- PAICS (phosphoribosylaminoimidazole carboxylase and phosphoribosylaminoimidazolesuccinocarboxamide synthase)
- PCNA (proliferating cell nuclear antigen)
- PDGFRA (platelet derived growth factor receptor alpha)
- PLAT (plasminogen activator, tissue type)
- PLOD2 (procollagen-lysine,2-oxoglutarate 5-dioxygenase 2)
- PNP (purine nucleoside phosphorylase)
- POLE2 (DNA polymerase epsilon 2, accessory subunit)
- PRKACB (protein kinase cAMP-activated catalytic subunit beta)
- PRKAR2B (protein kinase cAMP-dependent type II regulatory subunit beta)
- PSPH (phosphoserine phosphatase)
- RAD23B (RAD23 nucleotide excision repair protein B)
- RFC2 (replication factor C subunit 2)
- RGS2 (regulator of G protein signaling 2)
- RPS6KA1 (ribosomal protein S6 kinase A1)
- RRM2 (ribonucleotide reductase regulatory subunit M2)
- S100B (S100 calcium binding protein B)
- SEC22B (SEC22 homolog B, vesicle trafficking protein)
- SLC5A6 (solute carrier family 5 member 6)
- SMC1A (structural maintenance of chromosomes 1A)
- SPINK1 (serine peptidase inhibitor Kazal type 1)
- TNC (tenascin C)
- TOX3 (TOX high mobility group box family member 3)
- TPSAB1 (tryptase alpha/beta 1)
- TPSB2 (tryptase beta 2)
- TRIP13 (thyroid hormone receptor interactor 13)
- TUBG1 (tubulin gamma 1)
- UCHL3 (ubiquitin C-terminal hydrolase L3)
- VCAN (versican)
